# BRD-A39996500_radicicol_BT20_3_h_0.04_um

Organism: Homo sapiens
Source: Harmonizome dataset LINCS L1000 CMAP Signatures of Differentially Expressed Genes for Small Molecules
Set type: small molecule perturbation
Association: gene-small molecule associations by differential expression of gene following small molecule perturbation
Measurement: gene expression by L1000 assay

Increased expression (19):
IGKV1-5, SLC34A2, EIF5A, HSPA6, HSP90AA1, HSPA8, BAG3, WFDC2, PITX1, DNAJB1, TACSTD2, HSPH1, PPP1R15A, HSP90AB1, HSPA1A, LOC100505650, 1060P11.3, TM4SF1, WNT5A

Decreased expression (16):
- S100A9 (S100 calcium binding protein A9)
- RGS5 (regulator of G protein signaling 5)
- TNS1 (tensin 1)
- FABP5 (fatty acid binding protein 5)
- XPO7 (exportin 7)
- KRT15 (keratin 15)
- NTRK2 (neurotrophic receptor tyrosine kinase 2)
- PDGFA (platelet derived growth factor subunit A)
- PCDH9 (protocadherin 9)
- NEFL (neurofilament light chain)
- CYP1B1 (cytochrome P450 family 1 subfamily B member 1)
- S100P (S100 calcium binding protein P)
- S100A7 (S100 calcium binding protein A7)
- CXCL12 (C-X-C motif chemokine ligand 12)
- PI3 (peptidase inhibitor 3)
- APOD (apolipoprotein D)
